Organism: Homo sapiens
Source: Enrichr library LINCS L1000 Chem Pert
Set type: genes differentially expressed after treatment with a drug or compound
Resource: https://clue.io/

Up-regulated or higher (16):
DHRS12 BBX NOTCH1 ARPC2 MNAT1 SMC1A ADH5 PTK2B FN1 CA14 CLPX MTERF3 DIPK2B ATXN7L1 CUL4B ASB4

Down-regulated or lower (6):
BRD4, DTNA, HAVCR1, IL13RA1, NPR2, TAFAZZIN

Gene set: CPC006 HT29 6H-BRD-K59962020-10.0
